Gene set: Acetyltransferase Site P300 Cbp GSE124643 1
Species: Homo sapiens
Database: Enrichr library RNAseq Automatic GEO Signatures Human
Study: GSE124643
Set type: genes differentially expressed between conditions of a GEO RNA-seq study

Up-regulated or higher (250):
ARHGAP11A ZBTB41 SCNN1D SENP7 PARP14 ZNF107 MTND4P20 IFT81 BAZ2B ZNF10 LGALS8 ZNF300 MVP CENPE RP11-206L10.2 CLOCK TMF1 SDHAP2 ANKRD12 RP11-5A19.5 PCMTD1 CLIP2 PGAP1 RAB4B-EGLN2 SLC12A4
GASK1B KRABD5 PCDHGA3 BCHE RP11-974F13.5 NBPF14 IFT80 DNAI7 GOLGA8A C1R CCDC146 BIVM-ERCC5 PER3 PLEKHM1P1 FGFR1OP2 MAPK8IP3 ZNF81 KDM7A ZNF721 GOLGA8B OPTN CUL5 TTC28 MAGI3 SAMD9
CNTRL CHD9 TP53I3 ZNF708 HSPE1P3 SPACA6 AGL JMJD1C STAG3L5P LIMD2 LMBRD2 SESN3 CCDC120 ZNF518A RP11-797H7.1 H2AC18 ZNF480 AKAP9 CCDC144BP PHF3 CDK11A RP11-488L18.4 TSPOAP1 NAIP IRF9
CTAGE8 ZNF254 HFM1 SMC6 BP-2189O9.2 TCEAL9 KIF27 ANKRD20A3P KIF20B ZMAT1 AC003006.7 KRIT1 HELZ2 HMGN2P5 FRG1CP ZNF615 HYCC2 ANP32E GALR1 PHIP AHDC1 ETAA1 ARHGAP31 OFD1 MANEA
VAMP1 GUSBP2 DYNC2LI1 SUSD2 MST1 SEMA6C GABBR1 TRIP11 ANKRD26 HERC2P9 LRRC40 PCSK5 USP32P2 NPHP3 TCEAL3 BMS1P1 HEXIM1 ZDHHC17 CYP2C9 PLA2G4B TSHZ2 SECISBP2L CHML RP11-384K6.6 KMT5B
CEP162 GOLGA8N ZMYM3 AHSA2P RP11-1415C14.3 CCDC30 SACS DYNLT3 SVIP RP11-98J23.2 ZSCAN30 SSPOP CDH12P2 FER AMACR VPS13C UBA7 GOLGA2P5 ODF2L GTF2H2C_2 FAM13A POLK BTN2A3P KIF14 TM4SF1
RP5-1021I20.4 IFIT1 ZNF267 ZNF204P SLK DDR2 CENPF N4BP2 HSF4 ZNF644 CCDC88A LIG4 CROCCP3 H3C6 RANBP3L HMMR ZNF37BP B4GALT6 PPIP5K2 AL354822.1 DNAJB14 RECQL ADAMTS13 RP11-1415C14.4 DYNC2I1
RP11-124L9.2 ANKRD20A17P MICU3 PILRB DOP1A CH17-64J14.4 NEIL1 RNF103-CHMP3 MED12L CTD-2574D22.6 COL7A1 LARP7 ARHGAP12 ARID4A DZIP3 YJEFN3 RBM41 ZFP37 CEP70 SEC31B GRAMD1C HCFC2 NR2C1 ZNF780A STXBP3
DNAJB4 MST1P2 PNISR ARHGAP11B SEPTIN7 SERPINI1 EME2 COL27A1 EEA1 AC243587.1 RP11-255H23.2 LPIN3 FANK1 RP11-848G14.5 CREBRF CLSTN3 ANKRD36B RESF1 TTC14 RFX3 TTLL3 APOBR ZNF160 ZNF658B CFAP43
ITSN2 RNF207 PIK3C2A RUFY2 LRRIQ1 CFAP70 AP000347.2 ASPM CCNL1 APC GTF2IP12 COL5A2 C1QTNF3 SDHAP3 PUS7L BICRA CCDC186 GTF2H2C ZFP14 GP1BB PLXNA3 RP11-1264N5.1 EEIG2 STAG3 DNAH1

Down-regulated or lower (250):
TRPM8, IRS1, THSD4, FZD5, FYRD1, TGM3, HK2, RASSF3, FLVCR2, HOXB9, MNX1, ANKH, SLC31A1, IARS1, PRAG1, SLC1A4, STYXL2, TMEM164, SLC35D4, SLC16A1, RBM24, CDCA7L, NIBAN1, LMO4, WNT4,
ATF4, HES6, IRF2BP2, FUT3, PPP1R14C, MBOAT2, SERPINA3, TRPV6, ARG2, HMOX1, PEG3, CDC6, CMTM8, LCP1, CDH26, UQCC4, TRIB3, BCL11B, SESN2, ADAMTS1, ANG, LTF, MPC2, C1orf116, TRIM49D2,
RLN1, AADAT, GPT2, HERPUD1, PAX1, ATF3, RGMB, IDH1, DIO3, RAMP1, GDF15, PSAT1, GREB1, RP11-61N20.3, APLN, CD55, PSPH, MAF, CTH, DHRS3, PMEPA1, TPD52L1, SLC22A3, C6orf132, MCCC2,
RAB36, ADM2, SLC7A5, HS3ST1, PIK3AP1, SARS1, GOT1, DNAJB9, ADH1C, ECE2, HEG1, ERRFI1, TLE1, STX3, SFTPA2, NUPR1, SLC7A1, DEGS1, MANF, KLK3, KLK2, TRIM49D1, PLPP3, SLC7A11, TAP2,
PKP1, GAREM1, MOV10L1, DKC1, SH2D4A, AARS1, MYO1B, ACP3, TWNK, OSBPL6, RNF144B, PDE9A, ASNS, OVGP1, STC2, TSKU, MOCOS, PRPS1, SPDEF, PHGDH, AC240274.1, JAG1, RAB32, BAMBI, POLE4,
CHAC1, GHR, PMAIP1, AKNA, MTHFD2, MTARC1, FAM110B, C1orf21, SLPI, EIF4EBP1, SLC38A1, MTHFD1L, TMTC2, BZW2, STK39, UBE2J1, EBPL, EDA, SPON2, SORD, SEC24D, XBP1, FAM167A, PEX10, GINS2,
KCNMA1, RP11-903H12.5, CD274, LENG9, S100P, ELOVL7, MMAB, YARS1, TMEFF2, TRGC1, AIMP2, DDIT4, RIPOR2, ARSG, AGT, QSOX1, SLC43A1, LPAR3, ELL2, TES, HOMER2, STK17B, SMCO4, CHRNA2, SORD2P,
DSEL, PITHD1, RAB39B, ALDH3B2, FIBIN, TMPRSS2, AZGP1P1, ESRP1, TSC22D3, SIAH2, PTPDC1, TNFRSF21, NBPF1, KRT6C, RNF41, CEBPB, VASN, MARS1, CLEC7A, ENDOD1, ARHGEF2, KCNN2, KLF5, BHLHA15, DDIT3,
ENC1, ADRB2, GTPBP2, CARS1, CENPN, HMGN2P46, WARS1, SLC45A3, DNASE2B, BCL6, PCK2, CAPN5, NKX3-1, CMKLR2, PPFIBP2, ST6GALNAC1, TRIM29, ERN1, AZGP1, PLPP5, SLC1A5, PLA1A, GARS1, TGM1, SLC6A9,
PPM1H, RPL10L, NME1, ATP8A1, PLEKHH1, SLC3A2, SV2C, PDIA5, CLIC4, JDP2, GLUD1, HBEGF, NEDD9, SEMA6A, SRPRB, CHURC1-FNTB, TMPRSS13, MYC, GALNT7, DDC, ITPRIP, NFIL3, SLC25A33, SLC7A2, DUSP4
